Up-regulated Genes In Hippocampus Of Foxp1 KO Vs WT Mice GSE62718
Homo sapiens, Enrichr library HDSigDB Human 2021

Study: GSE62718
Set type: gene signatures collected for Huntington's disease research
Resource: https://www.hdinhd.org/

Genes (1109):
SOX1, ANKRD55, SNCG, KCNJ18, TTLL3, CCKAR, COL9A2, ATP6AP1L, GAD2, MID2, MINAR2, UTP14C, SPAG17, MTSS1, EPB41L5, SLC35F1, HTRA3, FAM90A23, HS6ST2, HCN4, CIT, KCNMB1, GALNT13, FIGN, PAPLN,
DNM2, TRPM8, GRM8, ZKSCAN7, KLF12, FAM90A14, SEC31B, MT1X, ASB16, KCNH5, SUSD2, CCR10, PGBD1, C4B, SOST, EDNRB, PTPN13, ABAT, FAM90A12, BEAN1, LIN28B, TPRKB, L3HYPDH, TMEM163, PLAAT1,
IQANK1, GRTP1, FAM90A24, PSME2, PCDH15, SPEF2, TMSB10, PRDM16-DT, GLCE, KIF9, USP6NL, RNF144B, ZBTB7C, PCSK4, SNTB1, RTL1, GSTT2B, SALL3, GOT1L1, PEG10, ENO4, CPA6, FUT4, RGS20, MYCBPAP,
LHX5, CHRM2, SOX9, SGSM1, ALK, FAM90A9, CTHRC1, FAM107A, FAM90A19, VAT1, COL6A4P2, KATNAL2, AVPR1A, TMEM130, NUPR2, XPR1, CCDC141, ZC2HC1C, DDO, SPINT1, IRX5, MIR100HG, FGD6, KANK4, FGF1,
NKAPL, PTGFRN, ARHGEF40, ZCCHC18, ITIH5, CCDC180, MRAP2, MOB3B, OLIG1, MEIS1, PCDH11Y, PRR5, GPC3, SSPOP, BTBD16, C4A, RASSF4, ZNF521, PMFBP1, MAMDC2, GCNT4, CACNG5, ADAMTSL1, CUX1, DGLUCY,
LRRC1, CCDC121, LINGO2, FSTL1, KCNG3, GAL, CFAP77, SEMA4G, SEMA3F, INSYN2B, AGBL5, HJV, CDH22, GLRA1, EBF3, DYNLT1, DUSP26, DBI, ZNF852, MAGEL2, ADAMTS18, GABRG3, ELAPOR2, UTP14A, PAX6,
GAD1, FGF3, REXO5, SEMA3A, CFAP206, ID4, CES1P1, UNCX, MAGI1, GPR179, AGBL3, SNX8, STK36, AK7, CCDC85C, MSI1, DMRTA1, FAM90A13, ISYNA1, CXCL5, CAMK2D, FAM237B, BEX2, GFRA2, CHODL,
ZIC3, RGS22, CGN, PEG3, IL17RD, TMEM275, PLCB4, DACH2, OPRM1, PCDH11X, OLFML2A, GABRA3, CASZ1, ZNF618, CA9, GPRASP2, PGBD2, GNG4, SLC16A3, GABRQ, KCNT1, SHC3, CCDC187, DNAI1, ZCCHC12,
PCDH18, QPCT, DIPK2A, CEMIP2, S100A10, ANKRD63, CD209, TEKT3, NAT8B, TERB1, SLC24A4, UNC5B, PMCHL2, LFNG, PTCH1, BNIP5, PTCH2, DNAH5, GLRA3, SLC6A11, ITIH3, FAT1, FRMD3, RTL8C, RASSF8,
CYP4F3, CHRNA9, LAMA1, ANKRD44, CITED1, CXCL16, H2BC10, NEU2, ZNF35, MGST1, RHPN1, SCN10A, DOC2GP, MTTP, GNB4, PTPRT, CDK18, SLC39A12, CXCL14, TGM2, GRIK1, DPYSL5, FBN2, ANKRD50, PROCA1,
RASA4B, RADIL, LRRC23, OPN4, VILL, CFAP47, PDE9A, RBMS1, PITPNM3, PAM16, ATP10A, FSBP, PLEKHA6, SSH1, TMEM253, COL25A1, DNAH12, SYTL5, SLC20A2, EGLN3, LIN7A, AIFM2, CPA2, AGTRAP, PLD6,
MET, TRMT9B, GPSM1, KLHDC8A, HTR1B, PARD6G, CNTNAP5, CCDC190, TTC29, STAT5B, LRRC9, CDC14A, FBXW12, DNAH10, DNAH2, EOMES, SFT2D2, TENM3, ASB14, SLC37A1, DRC9, KCNH2, MYT1, SV2C, CA3,
PKLR, CDCP1, SLC25A45, OTOF, GABRE, SLC25A13, RPP25, LHX1, RDM1, SLC25A34, TNFRSF1B, BSX, TPPP3, CROCC2, CNTN6, PLCD4, IKBIP, TTC39A, PTPN5, FAM90A22, TSHZ2, GSTT1, NUF2, PGRMC1, ARL6,
DLX1, HMGB3, RASSF9, RHOV, UBXN10, FARP1, ASS1, CCDC30, GCNT1, NKX2-1, CALR3, SAXO2, CHRNE, FBXL21P, COL5A3, PMCH, WDR6, COL27A1, ADRA2B, AHI1, DLL1, BARHL2, REC8, CALCR, RBM20,
WHRN, RRAD, RNF152, CDH4, ADCY7, DOCK10, POR, PRKG2, RPS6KA2, KIF27, TOGARAM2, SPP1, GNAL, NAP1L5, PDZD7, TRO, CATSPERG, NOTCH4, CCDC146, TCERG1L, PRDM16, PLXNA3, IQCH, EDARADD, HTR7,
CARTPT, H2BC5, MCTP2, EFNB3, CASTOR1, CFTR, EPB41L4A, CPNE5, BNC2, FGF19, FADS2, THBS2, FAM90A17, MEIG1, ENKUR, PLXDC2, OSBPL9, KCNN3, FGF17, TSBP1, NPAS2, HRH1, PRDX4, SOX2, ATP2B4,
CCDC40, SLC38A1, PAQR5, ITFG2, CHD6, PDXK, SCNN1A, CHSY3, CCDC192, PTPDC1, CRYZL2P, SFRP2, COL23A1, BEX4, CTXN2, GLB1L3, NUP62CL, GRIK3, ACER2, EHHADH, AANAT, SLC12A8, NEK10, CCR9, SRGAP1,
CDH13, NYNRIN, C4B_2, TMC4, ANO7, CRB1, HEG1, COL26A1, COL6A4P1, ARHGAP18, IGSF1, DLEU7, H2BC21, SHD, FHOD3, PLCH1, KCNA5, CCDC170, FAM149A, FAM90A2P, GHR, ZIC2, CCER2, APEH, PRKAR2B,
GALNT1, P2RY1, GPR4, MDH1B, CRY1, ELMO1, SLFN11, CFAP299, CACNA2D2, FMO1, PDE3A, EVPL, AGTR1, ANXA5, SEMA6D, ANKFN1, ERICH3, SLC1A5, PGAP1, MEG3, DNAH3, SCARF2, MDK, DRC8, UBXN11,
EPHA10, HS3ST2, H2BC8, GALNT15, ATG9B, CD24, LRRC36, PAG1, PCSK1, IRGM, PALLD, ADHFE1, GPR101, NTRK2, PPM1M, NMS, TACR1, FAM216B, ARMCX5-GPRASP2, TMEM158, LDB2, LPAR2, ACAP1, TTC28, ADGRL2,
STYK1, EPB41L4B, BRINP3, ONECUT3, EFNA5, GSTT2, ARHGAP42, LRRC74B, RTL8B, CIMAP1B, MYO18B, TSPAN33, PNMA3, SSPN, DNAH1, LIF, CIMIP2B, ZAN, FAM90A18, NXN, VAX1, CCDC89, RPS6KA6, DNM3, ISM2,
TEX9, CFAP70, TMEM182, PM20D1, CDC42EP3, TBC1D2B, SAXO4, LEMD1, SLC1A3, TNFSF13, TMEM51, NR2C1, TRPC7, GRIN2D, ARHGDIB, CCDC15, PRKACB, TMIE, RCAN3, TRAF1, DNAAF6, RASA4, DHRS13, KNCN, CFAP157,
SLITRK6, ZNF804B, FLRT1, RTL8A, SFMBT2, TRIM26, TIMP3, DRC3, MYB, TBL1Y, ARHGEF16, CDKL4, TMEM132C, CFAP46, PTCHD1, HPGDS, TTLL10, MT2A, ISL1, RESP18, SLC22A3, GRB10, TRIM66, KCNJ12, UBAP1L,
EMILIN2, MAP3K19, SLC32A1, KIAA2012, DNER, GABRG1, RHOF, CLCN5, MAN1A1, KCNH6, NTNG1, TOX, PLPP4, KIF19, MERTK, EFCAB12, ZIC1, H2BC4, NOG, THRB, H2BC11, AMY2A, CNPY1, BAIAP3, PDGFC,
ASIC1, SOX1-OT, AVP, ARMC3, SPATA17, TMEM255A, C1QL1, USP35, GAP43, ACVR2B, ITPKB, PPP1R26, MSLN, DRC11, ZNF275, ISOC1, KCNJ5, ANKRD34B, FHL1, PCDHGB7, SPA17, ZDBF2, SP8, PATJ, HEY2,
NTN1, PLCXD1, IL12RB1, CMTM4, FAM90A16, CCDC166, KLHDC8B, PI16, GCK, SELENBP1, ESYT3, CHML, TFCP2L1, ODAD3, NTS, NGFR, FAM90A15, RCAN2, PNOC, ARHGAP36, THBS4, GKAP1, TEKT2, CABLES1, PLD5,
TEP1, CHN2, TOX2, ATP6V1C2, IRS4, ANO2, ARHGAP6, ADGRG1, KAZN, AFMID, MYH7, CDKN1A, THRSP, AMY1A, CACNA1S, ARHGAP25, LUZP2, VNN1, FIBIN, CUL7, CXXC4, SLC10A4, NRSN2, STOX1, TCFL5,
TMEM91, PPP1R36, SPAG6, OSBPL7, SPAG4, DRC12, TMEM47, SNCAIP, ATP2A3, SDC2, SLC16A11, CDH19, PHF11, LTK, CACNG4, F2RL2, UNC13C, SERPINE2, ELF5, SESN3, PDE1C, CDC50CP, ADRB3, PBX4, HMGCS2,
CAVIN1, NAAA, UBA1, PGM5, GALR1, PATL2, KLHL13, LRRC71, FBXL13, RSAD2, SOX13, FAM90A20, ZPBP, NGB, CCDC39, NECAB1, DPP10, NDNF, RIPK4, ETNPPL, IL4R, ANXA2P2, ECE2, IGSF10, CDH18,
ZNF503, APOLD1, NRIP2, KLHL38, ANKRD66, RIT2, CHADL, MSI2, FNDC9, DLX6, SYNM, CFAP57, TRPC3, FGF12, RGS3, GRID2, ELFN1, COL2A1, SSTR5, NDN, GPX3, SAMD14, RIPOR2, SPATA18, ECI1,
NRG1, TRHR, B3GNT7, GPR55, GTF2IRD1, VSIG10, GLRA2, ASTN2, GLRA4, CACNA1G, TM4SF1, RCN1, GASK1A, SLC25A21, KYNU, PNCK, HDC, ALDH3B2, FAM90A8, AMOTL1, DOCK7, NME9, MYO10, ST8SIA2, SCN9A,
DLEC1, AMY1B, CCDC81, GRK5, SPTBN5, PTN, HYI, RASSF10, PYGM, SP9, ACSM5, RGS10, ADAMTS16, TBL1X, SPATA13, CFAP69, SLC17A6, EBF1, RASEF, CFAP300, VSIG10L, H2BC6, DTHD1, TMEM231, TMEM116,
TEX14, DLK1, LRGUK, CTXN3, ADGRV1, AHNAK, ZNF648, DRC1, ATG9A, HSPA12B, ZFAND4, PROM2, PCDHGB6, FHDC1, MKS1, FOLH1B, KIAA0753, CRYBG3, HAS1, KITLG, SPSB2, CHM, TENM1, RETSAT, NWD1,
TMEM212, AMPD3, TEC, SCN5A, MAP3K1, CUEDC1, LRRC17, VWC2, ECEL1, SLC7A3, POSTN, HTR2C, CFAP161, RFTN1, NID1, PLCE1, PHACTR2, HIPK2, MBOAT7, NAT8, ADCYAP1R1, ANO1, LZTS1, MAP3K20, IGSF3,
PLPPR3, SREBF1, ZNF423, NPFFR1, P2RX5, NTN4, AKAP12, KHDRBS2, MTUS1, BBOX1, HSF4, TSPAN6, FAM90A26, MAPK15, FBXO17, CDHR3, ZAR1, GAA, HS3ST5, CRELD2, PMS2, RBMS3, TM6SF1, CDS1, LRRC2,
CD320, DNAI4, GBX1, FAM217A, RNF207, PCGF5, CYP4F11, PRRX1, SPON1, PDZD2, GALNT10, MLC1, PARP14, SORCS1, PPIL6, TYRO3, GLP1R, CLDN19, AKAP9, DISP1, PROKR2, AP1S2, GFRA1, GLIPR2, HEPH,
DRD3, CDHR4, NXPH1, UPB1, FRMPD3, IMPACT, RBPMS, SOX3, PIPOX, PHEX, SLC35G2, CYP4F12, GPR153, STXBP4, SPATS2L, MAB21L1, CDH7, GPAT3, COL6A6, MNS1, LYPD1, FAM90A27P, CRYGN, HAP1, EPS8,
DNAH7, SLFN13, TERT, FAM184A, SMOC1, CES1, ADRA2A, SELENOV, ANXA2, FAM90A10, GDPD2, MAP10, MTHFD2, ZNF446, TMEM268, FNBP1L, CALB2, RGS2, PMCHL1, ALMS1, CLIC4, EHD4, CBLN1, CFAP74, ZIC4,
USP29, VWA5A, NIPAL2, QRFPR, CYP4F2, IFIT3, FEM1C, FAM111A, DRC10, COL15A1, RFLNA, GPR139, KCNIP1, CA8, IDH2, MEGF11, ARL4A, BMP2, PLAC9, DSC2, AMY1C, DLX2, LARS2, EXOC3L4, TIMP2,
TMEM67, USP13, MEGF6, CNGB1, N4BP2, TTLL8, DMRTB1, DRC5, FREM3, CNTN4, H2BC7, LPAR3, CDH6, TTC16, RTL5, ZFHX3, CHRNA10, MUSK, GPR21, SLC14A2, DUSP2, MELTF, CLDN34, ANKRD34C, TRPC4,
PRKCD, SLC18A2, FAM89A, ASB4, SERTM2, SMURF2, PLEKHA7, SCX, CHRDL1, L3MBTL3, DDR2, FGD5, VSTM2L, AMZ1, SEMA4C, BCL2, MEIS2, DCTD, CMTM8, PCSK6, PKD2L1, KIAA1958, SH3PXD2B, MARCHF3, CLEC3B,
COL9A1, RAPGEF3, FAR2, FAM90A7, ZFHX4, ZIC5, VWC2L, LHFPL5, WNT8B, CEP126, NBEAL2, POLD4, RET, FAM90A1, DCX, TMEM26, ANGPTL4, RAB36, MTCL2, TMEM132E, FZD1, AARD, DRC2, GRIP2, TPD52L1,
IGFBPL1, A4GALT, GRM4, DAPK2, AGTR2, SLC9A5, FOLH1, PRTN3, NHS, USP51, PALMD, OBSL1, MRGPRE, LRCH4, ADGRD1, RND2, LAMA3, CFAP54, PROSER3, CPXM2, P2RX4, ITPR3, BEX1, SLC8A3, MMP15,
INAFM2, RARRES2, DGKK, DNAI2, PBX3, ZNF483, ENPP1, EPHA2, IL13RA1, ARHGEF38, AMY2B, ZFP92, GRID2IP, SAMD4A, HYDIN, ZNF467, CXCL6, SIK1, DLX5, RSPO1, ADAM18, STAC, FOXR2, DACT1, CCDC163,
MYBL1, RIMS3, LRRTM3, TNFRSF18, PIK3C2G, FAM90A5, SLC7A11, COL18A1, NOVA1
